Organism: Rattus norvegicus
Source: Enrichr library DrugMatrix
Set type: genes differentially expressed in rat or human cells and tissues after a compound
Resource: https://ntp.niehs.nih.gov/drugmatrix/

Up-regulated or higher (284):
A2m, Aadac, Aadat, Abcb11, Acaa2, Acadl, Acadm, Acads, Acadvl, Acat1, Acox1, Acp2, Acsl3, Adhfe1, Adi1, Adora1, Adtrp, Auh, Akr1a1, Akr1c3, Akr7a3, Aldh3a2, Ankrd13c, Arf4, Arg1,
Asgr1, Asgr2, Asic3, Atp5f1a, Atp5f1c, Atp5mc1, Atp5mc3, Atp5pb, Atp6v1c1, Azgp1, Baat, Bcap31, Bckdhb, Bkgd, Bola1, Bsg, C17h6orf62-ps1, C4bpa, Cbs, Ccdc126, Ccl6, Cd14, Cdo1, Cela1, Ces1c,
Cfi, Chmp5, Chordc1, Chpt1, Clta, Cltc, Cmbl, Cops9, Cox7b, Cpq, Cpt1a, Creld2, Crym, Csrp1, Cth, Cxcl9, Cyb5a, Cycs, Cyp1a2, Cyp2c22, Cyp3a18, Cyp3a23-3a1, Cyp4f6, Dcxr, Ddc,
Ddx1, Ddx27, Decr1, Depp1, Dhtkd1, Diaph1, Dio1, Dnaja2, Dnmt1, Echdc2, Ephx1, Esd, Fabp1, Fabp7, Fahd2a, Fasn, Fbxo9, Fbxw5, Fetub, Gamt, Gars1, Gc, Gclc, Gclm, Gdi2,
Ghr, Gk, Gls2, Glyatl2, Gnmt, Got2, Grpel1, Gsr, Gsta2, Gstm1, Gstt3, Haao, Hacl1, Hadh, Hadhb, Havcr1, Hibadh, Hmg20b, Hmgb1, Hnrnpk, Hp, Hprt1, Hrg, Hsd17b10, Hsd17b12,
Hsd3b7, Hspe1, Hypk, Icam1, Ifngr1, Insig2, Isca2, Itih3, Itih4, Kank1, Pnp, Lamtor4, Lcat, Ldha, Ldhal1, LOC120101643, Mal2, Map2k5, Mdh2, Mgst1, Mif, Mmgt2, Mogs, Mpc1, Mrpl15,
Mrpl41, Mrpl53, Mrps11, Mrps16, Mrps33, Msrb1, Mtx2, Nae1, Ncl-ps1, Ndfip1, Ndufa5, Ndufaf8, Ndufb5, Ndufs2, Ndufv2, Ninj1, Nme2, Nnt, Notch2, Nptxr, Nr1h3, Nrep, Orm1, Osbpl9, Osgin1,
Pabir1, Pacc1, Pah, Park7, Pbld1, Pcbp1, Pcca, Pck1, Pdia5, Pemt, Perp, Pex5, Pfkfb1, Pgrmc1, Pmpca, Pmvk, Pc, Pold4, Pon1, Pon2, Ppp1cb, Prdx1, Proc, Psma5, Psmb3,
Psmb7, Psmc1, Psme2, Pxmp2, Pyroxd2, Rab29, Rab5if, Ran, Rbbp7, Rbis, Rbm8a, Rbp1, Rdh10, Rexo4, RGD1309362, Rida, Rnase4, Rpl23, Rpl6, Rps11, Rps20, Rps8, Rpsa, Sarnp, Scp2,
Sdf2l1, Sdf4, Sdhb, Sdhd, Sec11c, Selenof, Serp1, Serpina3c, Serpina3n, Shmt2, Slc22a1, Slc25a20, Slc25a33, Slc66a2, Smim14, Sod2, Spon2, Spp2, Sqor, Stard7, Sts, Sult1a1, Tacr1, Tbca, Tgoln2,
Timm13, Timm21, Timm8a1, Tm9sf1, Tmem14c, Tmem150a, Tmem205, Tmem256, Tmem97, Tmt1a, Tmub1, Tram1, Trap1, Tsku, Tspan31, Ttn, Tuba1b, Txn1, Ugdh, Ugp2, Uqcrh, Use1, Usp14, Vdac2, Vdac3,
Vmp1, Vps35l, Vps51, Vrk3, Vtn, Xpo1, Yipf1, Ywhah, Zc3h15-ps3

Down-regulated or lower (316):
Abca8a, Abcb6, Abcc2, Abcc6, Abi1, Acaa1b, Acly, Acox2, Acsl1, Acsl4, Adam10, Adh1c, Adipor2, Adora3, Agrn, Agxt2, Ahcy, Aif1, Akap17a, Akap4, Akr1c14, Alb, Alcam, Ang, Angel2,
Anp32a, Apcs, Apoa2, Apoc1, Apoe, Arf5, Arhgef3, Arhgef7, Arl1, As3mt, Aspg, Tat, Atf3, Atp2b1, Atp5mc2, Atp5po, Avpr1a, Bacc1, Bach1, Bag3, Banf1, Bri3, Btbd2, Btg2, C18h18orf32,
C1qa, C1qbp, C1qc, C3, C4bpb, C9, Ca3, Calm2, Cavin3, Ccdc80, Ccnl1, Cd36, Cd63, Cd74, Cdc42, Cdc50a, Cdip1, CES5, Chac1, Cideb, Cisd1, Cnot8, Col4a1, Comt, Cops4,
Copz1, Coq7, Cp, Cpb2, Cpd, Cpne3, Crat, Crb3, Creg1, Ctsl, Cuta, Cxcl1, Cxcl12, Cxxc5, Cyp2c11, Cyp2c6, Cyp2e1, Cyp51, Dars1, Ddhd1, Ddx24, Ddx6, Dgat2, Dpys, Ebp,
Eci3, Eef1b2, Eef2, Egfr, Ehhadh, Emc3, Enpep, F5, Faap24, Fads2, Fah, Fbp1, Fcgrt, Fgb, Fmo5, Fos, Ftcd, Fth1, G6pc1, Gadd45a, Gbe1, Gda, Gdf15, Gjb1, Glod5,
Glul, Gnpnat1, Golga7, Grhpr, Gsap, Gsta3, Gstp1, Hacd2, Hal, Hao2, Hdac1, Helz2, Herpud1, Hmga2, Hsd17b2, Hsd17b6, HSD3B, Hspa5, Hspa8, Ibsp, Icam2, Ier2, Igfbp2, Il33, Immt,
Inhbe, Irf2bpl, Jade1, Jpt2, Jun, Junb, Khk, Klf6, Klf9, Klkb1, Lamp1, Lhpp, Lman1, LOC685548, Lrp6, Lrrc42, Luc7l2, Mat1a, Med1, Mfsd2a, Mmp2, Mrpl30, Mrps5, Mrps7, Msl2,
Mst1, Mtarc1, Mtarc2, Mtdh, Ndufb10, Ndufb11, Ndufb8, Ndufs7, Nedd4, Nf1, Nfib, Nit1, Nlgn2, Nme3, Npc2, Nr0b2, Nr1h4, Nsdhl, Nsmaf, Ntmt1, Nudt4, Nupr1, Onecut1, Otc, P4hb,
Papss2, Pcsk7, Pdk4, Pecr, Pgam1, Pgap2, Pgap6, Phb2, Pitpnb, Plaat3, Plg, Plk2, Plpp3, Polg2, Popdc2, Ppp1r3c, Ppp3ca, Prlr, Prodh2, Prpf6, Psmd2, Psme1, Psmg1, Pts, Pttg1ip,
Pxmp4, Rack1, Rarres2, Rbm48, Rere, Retsat, Rexo2, RGD1561181, RGD1564906, RGD1565157, RGD1565889, Rnaset2, Rnf103, Rnf139, Rnf19a, Rnh1, Rpl10, Rpl10a, Rpl12, Rpl29, Rpl32, Rpl39, Rps15, Rps17, Rps19,
Rps3a, Rps6, Rtcb, Samm50, Sar1b, Sat2, Sc5d, Sds, Sec11a, Secisbp2l, Selenbp1, Selenop, Serf2, Serpina10, Serpind1, Serping1, Sert1, Sft2d2, Sgta, Shfl, Slc25a25, Slc25a45, Slc39a8, Slc40a1, Smpd1,
Snrnp25, Sparc, Sptbn1, Srd5a1, Srrm2, Stac3, Stard10, Stat3, Stt3b, SULT1C1, Sult1e1, Sult2a1, Swi5, Tdrd7, Thada, Thnsl2, Tmed7, Tmed9, Tnfrsf9, Tob2, Tomm22, Tpcn1, Tpt1, Trib1, Trim28,
Tsc22d1, Ube2b, Unc5a, Unc93b1, Upb1, Urah, Vkorc1, Wbp1l, Wbp2, Zbtb7a, Zeb1, Zfhx4, Zfp36, Zfp36l1, Zfp513, Znrf1

Gene list: Ibuprofen-54 mg/kg in Corn Oil-Rat-Liver-3d
